# Genes Down-Regulated In HD Grade 2 Markers In Human Frontal Lobe BA4 (HG-U133B) GSE3790

Organism: Homo sapiens
Source: Enrichr library HDSigDB Human 2021
Set type: gene signatures collected for Huntington's disease research
Resource: https://www.hdinhd.org/

Genes (66):
KCNQ5, SUPT16H, TOLLIP, LMBR1, SCRN3, SCN4B, OPALIN, CAB39, CDC50A, NDRG3, ANKRD29, CLEC2L, NDUFA10, VTA1, SCOC, OCIAD1, RXFP1, ACTB, NDFIP2, CARNS1, GDAP1, IPO11, PTPN5, SUSD4, JAM3,
ENSA, ARL8B, VXN, DNAJC18, MKKS, TRAPPC11, GFM2, GSK3B, GPCPD1, AKT3, UBE2QL1, BPNT2, CBLN4, REPS2, GABRA1, SLC60A1, JAZF1, GDI2, SLC25A40, BACE1, NGEF, LMO4, RHOU, CERS6, NDFIP1,
AP2A1, SCN8A, PDE1A, P2RY12, FBXL16, EGR1, KCNIP4, SLC25A16, SLC16A6, GRIN2A, CHML, DIRAS1, NAP1L5, PPP2CA, VPS35, CLIP3

Study: GSE3790
